Gene list: CRCGN015_MCF10A.WT.HP_24H:P17
Species: Homo sapiens
Database: Harmonizome dataset Carcinogenome Chemical Perturbation Carcinogenicity Signatures
Description: amsonic acid 33.52 um perturbation at 24 h in MCF10A.WT.HP (Carcinogenome)
Set type: small molecule perturbation
Association: gene-small molecule perturbation associations by differential expression of gene following small molecule perturbation
Measurement: gene expression by L1000 assay

Increased expression (703):
MYLK, E2F2, EAPP, PRKCH, MKNK1, HBA1, ACTG2, PSORS1C2, ZKSCAN8, PMAIP1, ZNF451, PSG7, SPTSSA, RNF208, TRPM2, TCTN1, MELTF, TET3, BTK, CABP5, SLC10A1, ABHD17B, EXPH5, PRSS53, PADI1,
MINDY1, KCNA2, HSD17B8, IFNA13, SLC14A2, ABCB11, PSG4, KLHL35, BUB1B, GARRE1, CYP7A1, BIN2, OR1A1, GYS2, GPATCH2L, PCNT, PSG3, TREM2, MAP3K19, EPB41, TNFSF18, C8A, PSG6, RHOH, DNAH2,
SCFD1, DHRS4, KCNS1, ZNF480, CCL7, THTPA, DENND2D, APBA1, PSG2, CCDC57, IKZF2, DDR1, PFKFB1, ZKSCAN1, SP4, AKR7A3, SRD5A3, ZNF460, ITGB1BP2, NFX1, CPSF4, PCMTD2, CNTLN, PDE6A, ADAMTS5,
LOC107985101, MPIG6B, PGLYRP4, PTPRJ, ERV3-1-ZNF117, IKZF4, COL11A1, RTN2, GPLD1, ABCA6, RAPGEFL1, WNT2, CD8B, ACBD4, APBB3, DENND2B, FAM124B, ZNF507, TGM5, IGFBP3, RDH16, GPR52, DNAAF3, TBC1D3G, HYAL4,
KLF8, KCNMB1, ITGAX, FOXI1, SLC5A7, ZNF33B, GPR88, FGF23, OR52A1, PPP2R5E, CCL16, KIR2DL5A, RFPL2, INCENP, GPR63, EYA3, PEAK1, GPR12, TAS2R7, TSPO2, HAO1, DRD5, RALGAPA1, FCAR, ADCYAP1R1,
SLC9A5, DEPDC5, NTF3, CA14, PDE6H, SAMD4B, IVL, LOC128966601, ACSM5, TXK, GSTZ1, IL36A, GML, ZNF675, IL2RB, MTSS2, DCHS2, ST7L, HERC3, ZNF442, CSRNP3, CD80, ZNF669, GCLC, SSBP3,
RPE65, ZNF76, PSG9, SIDT1, OBSCN, GNRH1, ERN1, TCTA, KLK13, CNGA3, MYOZ1, PILRB, FAM193B, AP4E1, MCPH1, CFHR5, SRP54, TESPA1, GOLGA6B, SPTA1, KRT1, ADPRH, LYPD3, ELP3, KCNN2,
RXRB, ZBTB7B, PADI3, OR12D2, SIRPB1, PRKG1, KRTAP2-3, CFHR3, SLC2A11, RNF39, LY86, FETUB, LOC102725023, GADD45G, LMX1B, GTF2IRD2B, CYP2A7, PAGE4, ZFY, F2RL2, VPS53, MMP27, CD160, CBX2, ADAMTSL4,
GNGT2, CAMK1G, RFPL3, EPB41L5, LUZP4, MSTN, RDH8, ZNF208, PRAMEF26, TBX4, IL12A, PDE11A, GJA9, CEP41, BAZ1A, MPDU1, INHBC, ITGB2, GRAP2, CYP3A43, GNB3, OVOL3, MYL1, CBY1, THRB,
TBCEL, CDH8, CYP46A1, SLC39A2, PIK3R5, ZNF407, IKZF3, OR1G1, GPR50, TRIM66, TLX3, HS3ST3B1, TNNC2, WNT3, CDADC1, SLC5A5, SMR3B, SCN10A, CLBA1, SRY, PYHIN1, KCTD20, GUCY1A2, ATF7, TEF,
TMEM259, CPLANE1, N4BP2L1, CYP2A13, PCGF3, IL22, OR7A5, HSD17B6, GSTCD, BPHL, SETDB1, TOGARAM1, FBXO38, SMPDL3A, EPS15L1, HPSE2, PHKG1, TTC21B, ALOX5AP, DIPK1A, SLC6A7, ABHD18, FAM135A, CNGB3, OGDH,
ZNF613, ASCL3, NFIX, EPHX3, ARHGAP35, CALCR, PSD4, NR1I2, NRL, ZFP2, SASH3, DHRS1, CD84, HOXA2, DYRK1A, SLC12A6, DAPK1, NTN1, FGF22, MYBPH, PLA2G2F, HPR, PPP4R3A, LATS1, SLCO1B1,
CASS4, ROS1, ZNF221, KRT38, SNN, ST8SIA4, ATXN3L, METTL25B, CCDC82, FSHR, RPL10A, IFNA21, ZNF132, C8B, SAPCD1, ATP8B4, HNRNPCL1, TSPY2, ZNF141, NOX3, PAX9, VPS50, DBF4B, EHMT1, RPS8,
BCL2L10, DCC, SMPX, OVOL1, TRPC6, SPMAP2, BTNL2, ZFP91, N4BP3, MOSPD3, KIF5A, GCNT4, SCARF1, RUNX2, FGGY, TLR6, CIBAR1, SYT13, DSG1, KCNMB4, BRWD1, UTY, RPL29, LGSN, MAP3K2,
TAS2R13, DAO, PSG5, CA1, SYTL2, CYP4F12, TBR1, HBD, CD247, BEST2, KIR3DL2, ATOH1, ZNF253, KIR3DL3, OR1D2, KLRD1, HSPB6, GNLY, RFX3, RING1, SIGLEC15, MASP1, DSCAM, KRT37, GJB4,
MED31, IGSF6, NANOS1, NISCH, GNG13, RLBP1, AKT2, PPIC, GRIN2D, MCM3AP, DENND4C, TNFSF15, AAAS, KCNC3, F12, RAB3IL1, GPR37, HCRT, ZNF585B, RASL12, ZNF37A, ADAM20, ASIC1, HOXD11, HOPX,
XCR1, ACKR2, OR10C1, AANAT, ASH1L, ZNF550, SULT2B1, TBX5, TAAR2, SLC12A5, TAS2R4, SLN, NR1I3, SLC7A4, ZNF286A, APOC2, PLEKHG5, EVL, HCFC1R1, ZNF548, SETBP1, NCF4, ERBB3, MDM4, TCEANC2,
PEDS1, CER1, CAMKV, HTR3B, PLA2G7, TBKBP1, FASTKD1, LGALS12, KLHL11, TRIM58, INO80D, CYP2A6, TRIM49D2, PSG11, CD1C, PPP1R12B, TMLHE, ATF7IP, CHIA, RASGRF1, OR1A2, RFX4, SPTBN2, HPGDS, ARPP21,
STARD8, KRT9, SERPINB10, CNKSR2, RAB40A, RPRM, PTGFR, SRD5A2, CA3, OSBPL7, GFRA3, AQP9, NEUROD6, SEC31B, CST5, KRT2, OTOR, ZBTB44, FIG4, NOVA1, ZNF146, SERPINB13, LAIR1, KHDRBS2, OTC,
TFDP3, RGCC, NCKAP1L, GABRQ, CD300C, SLCO5A1, GCM1, HTD2, GPR31, ZNF780A, ZNF549, ZNF606, GABRB2, EVPL, TAS2R10, ZNF814, FCER1A, FFAR2, ZBTB7C, RAB27B, CSF1, LAIR2, USH2A, MAFK, TMEM120B,
ZBTB33, TRIM25, MRTFB, CTF1, CCR3, RNF122, ZNF839, TEC, ZNF155, FEZF2, LOC107987462, ABHD11, EPPK1, OR1E1, COLQ, HHIPL2, KCNJ13, MASP2, NPFFR1, WIF1, GABRA5, VIPR2, OR7C2, OR2S2, PACC1,
DRD1, CCDC106, TNN, MKRN3, CBL, SPINK5, HSF4, OPRK1, KALRN, MC5R, TNNI2, TMEM158, SMG1, UPK2, LOC124903372, ADAM21, CRHR2, ZMYM5, KIF21B, BCL2, DUSP21, ACRV1, ILF2, MAPK8, SLC16A6,
ZNF254, RASA3, VCPKMT, HRH4, GABBR2, CCRL2, CYB5R5, NCR3, PCDHB6, ADGRE3, MMP12, GZMH, LILRB1, IREB2, PTPN22, LOC100996750, TTC38, VGLL3, ITGB7, SPINT4, TRHR, SLC4A1, PLA2G4C, GLRA2, PCDHA6,
BMP15, CIDEB, PREX2, HAAO, C8G, USP18, HCRTR1, FBXW10B, CLDN9, BCHE, STX11, PLCG2, SLURP1, IMPG2, KIR2DS4, KRT33B, GRIP2, IL36RN, OPRPN, HUWE1, IRF8, WNT7B, SZT2, FCER2, EPB42,
TMEM80, GJD2, MMP26, LAMB4, CASP10, DGKB, CBFA2T3, PRELID3A, PCDHB12, ADAM15, BSN, FGF7, RAB3D, HP1BP3, FRY, DEFB126, SMPDL3B, ARK2N, DCTN6, CLEC1A, QRSL1, SIGLEC6, TRPV1, FMO4, MS4A2,
HSD3B1, LMO3, GPR27, GNRHR, DNAJA4, ZNF273, MAGEA8, PAX4, ZNF224, MEGF8, LSAMP, CTNNA3, TMA16, KCNB1, GP5, STIM1, MAB21L4, TMEM59L, BMP8A, TIGD6, CDH20, NEB, CLIP3, MGAM2, P2RY4,
TMEM168, VN1R1, BAAT, SLCO1A2, IFNA10, TLK2, SLC30A4, KCNQ3, MBOAT7, UGT2B17, TBC1D22B, CCDC30, HTR1A, LNPEP, DLGAP1, NUP88, TMPRSS15, OR11A1, STARD5, TSPAN32, CDK12, GNAT2, ZNF225, RBFOX1, NEU3,
ARFIP1, ZNF692, IFNAR1, PRR3, KCNJ3, LY6G5C, GABRP, SPO11, LTN1, FLOT1, OPRM1, H1-1, DOCK2, RPL3L, GRM7, ARR3, MBIP, NR2E1, CYTH3, CYP7B1, OR10H2, RAPSN, ZNF721, LBX1, S1PR5,
KRT83, CD101, WNT16

Decreased expression (89):
CANT1, RPN1, CAB39, GDF15, XPNPEP1, STXBP2, SMNDC1, THAP11, MAP4K4, NUP93, PPP2R3C, TM9SF2, GLOD4, AHCY, RALY, EXOSC4, PCNP, PIGT, CBR3, TBPL1, GLB1, SEC61A1, SRPRB, IARS2, NANS,
CHMP6, SQOR, ATP13A2, TATDN2, AAR2, CNOT9, SARAF, HAT1, SAP130, TM9SF3, FTSJ1, DDIT4, BAG3, GNG5, RNF4, EI24, CDC42SE1, MTFR1, MKNK2, LYZ, MTHFD2, PARP12, DYNLRB1, LPGAT1, NCK2,
RNASE7, SAP30L, DDB2, UBQLN2, RELN, PRR13, NUDT9, EIF5AL1, MOK, ADD3, MALT1, EIF2B5, RPA3, RBM22, CDK4, MTERF3, DKK1, SQSTM1, TOMM34, AATF, ALG3, SRRD, FDFT1, TRIB3, DBNDD2,
DDX42, LYRM1, PTDSS1, PABPC4, SMARCAL1, HMGA2, GARS1, SLC61A1, ATP6V0B, TSPAN3, SH3D19, MAFG, CAP1, USP22
